KDM2B KD MOUSE GSE40701 CREEDSID GENE 1745
Mus musculus, Enrichr library TF Perturbations Followed by Expression

Study: GSE40701
Set type: genes differentially expressed after knockdown, knockout, mutation or overexpression of the named gene
Resource: http://www.ncbi.nlm.nih.gov/geo/

Up-regulated or higher (198):
A2m, Aard, Abat, Abcd1, Acaa2, Acsf2, Acss2, Adgrd1, Adgrg6, Adss1, Aldh1l2, Mak, Ampd3, Ank1, Apobec2, Apod, Arhgdib, Arl14epl, Atp1a3, Atp1b2, Atp2a3, Atp2b4, B4galnt2, Bahcc1, Bnip3,
Cacna2d2, Cacng5, Camk2n1, Card6, Catsperz, Ccdc73, Cd68, Cdo1, Chst8, Cmklr1, Copz2, Coro2b, Coxfa4l2, Cpt1a, Cpt1b, Creb3l1, Crtac1, Cspg5, Cyp11a1, Cpn1, Cyp39a1, Dclk2, Dhrs7, Dkkl1, Dmc1,
Dmrt1, Dnajc5g, Dock3, Efhc2, Egln3, Emp2, Eno3, Entpd4, Eomes, Fads1, FAM183BP, Fam81a, Fbxo2, Fbxo44, Fgf11, Fkbp6, Fmr1nb, G6pc3, Gabarapl1, Gdpd1, Gkap1, Glod5, Gm2a, Got1l1, Gpat2,
Gpc3, Grik3, Grk3, Gstm5, H1f0, H1f6, Hal, Hebp1, Hipk2, Hnf4a, Hormad2, Hsf2bp, Igsf21, Islr2, Kank4, Kcnip3, Kcnu1, Kdelr3, Klhl5, Ldoc1, Lefty2, Liph, Lix1l, Lpl, Mgarp,
Mpst, Mpzl2, Msi1, Mypn, Napsa, Ndrg2, Neurog3, Nfatc4, Nfkbia, Npl, Nsdhl, Nxf3, Nxpe4, Nxph4, Ovgp1, P4ha1, Pde8a, Pde9a, Pgm2, Pimreg, Plce1, Plet1, Plxdc1, Pnma5, Poc1b,
Rbp4, Pou2f3, Praf2, Pramel12, Prelid2, Pros1, Ptgr1, Rassf1, Rbm44, Rec114, Retreg2, Rhov, Ripply3, Rnf130, Rnf213, Samd9l, Scarb1, Scml2, Sdr39u1, Sema5b, Septin10, Serinc2, Sfrp1, Six1, Skida1,
Slc13a5, Slc15a1, Slc16a14, Slc36a1, Sat2, Slc47a1, Slc48a1, Slco4c1, Smc1b, Sord, Srgn, Ssh2, St6galnac6, Stac2, Stag3, Susd4, Sycp3, Taf9b, Tbx3, Tcl1, Tenm4, Tesmin, Tex101, Tex26, Thy1,
Tle5, Tle6, Tmc7, Tmem35a, Tmem50b, Tmem63c, Tppp3, Treml2, Trgv2, Tspan17, Tspo2, Ttc12, Txnip, Ugdh, Unc5a, Usp26, Wbp2nl, Wfdc2, Zc3h6, Zc3hav1, Zcwpw1, Zeb1, Zyg11a

Down-regulated or lower (268):
Abhd10, Acta2, Adgrl2, Adk, Aim2, Ano3, Antxr2, Anxa1, Anxa3, Aoah, Ap1m2, App, Arap2, Arg2, Arhgef26, Arhgef5, Atg3, Atp10a, Atp6v1a, Axl, Bbx, Bcl11a, Bin1, Bmp1, Bmp2,
Bola3, Boll, Bst1, Cabin1, Cachd1, Cald1, Calml4, Caps2, Cpb2, Cav1, Cav2, Ccl3, Ccn1, Ccn2, Ccnd2, Ccno, Cd109, Cd24a, Cd44, Cdh2, Cdk14, Cdk6, Cenpq, Chmp1b, CLCA4,
Cnksr2, Cnn1, Coch, Cox20, Crim1, Csf1, Cyp1b1, Cysltr1, Cyyr1, Dab2, Dapp1, Ddt, Defa3, Dhps, Dnmt3b, Dppa2, Dppa3, Dppa4, Dusp4, Ecm1, Eef1akmt1, Efemp1, Efna5, Efnb2, Egr1,
Eif1, Enpp2, Epha1, Erap1, Esrp1, Fabp7, Fam185a, Fbp1, Fermt1, Fgfr2, Fign, Fjx1, Foxi3, Frmd4b, Fsd1l, Fst, Gabra1, Gabra3, Galnt14, Galnt3, Galnt7, Gap43, Gatm, Gbp2, Gja1,
Gli3, Gpx2, Gria3, Gsap, Gtf3c6, Gtpbp8, Gulp1, Has2, Hivep2, Hmga2, Hmgcll1, Hs6st2, Id1, Ifit2, Igf2, Igfbp3, Igfbp7, Il13ra1, Inhba, Irgm1, Irs1, Itga1, Itm2a, Jakmip2, Jun,
Kbtbd7, Kcnh8, Kdm2b, Krt17, Krt18, Krt19, Krt8, Lgals9, Lin28b, Lix1, Lox, Lpar4, Lpar6, Lrp2, Lxn, Lypd6, Mal2, Mc5r, MCTS2P, Mir302a, Mir302b, Mir302c, Mir302d, Mir363, Mrc1,
Mycn, Myl9, Naa11, Naa50, Nbea, Nes, Neto2, Neurod1, Nexn, Nnat, Npnt, Nrk, Nrp1, Nrp2, Nsmaf, Id3, Parp8, Parva, Pax6, Pcdh18, Pde3b, Pdgfa, Pdlim3, Pdzrn3, Peg3,
Perp, Phldb2, Pim2, Pla2g4a, Plac8, Plxdc2, Pmel, Pof1b, Pou3f1, Prex2, Prkd1, Prss23, Prtg, Ptgs2, Ptpn13, Pxdc1, Pmp22, Qtrt2, Rassf9, Rbbp6, Rcbtb1, Rhobtb3, Rnd3, Rnf128, Rnf217,
Robo2, Ror1, Rpl10l, Rragb, Rragd, Runx1, Rxrg, S100a6, Sack1b, Sdc2, Sema3c, Sema3e, Sema6a, Septin14, Serpinb9, Setbp1, Setdb2, Sfn, Sh3gl2, Slc25a24, Slc35a5, Slc35d1, Slc39a1, Slc40a1, Snai3,
Snord53, Sntb1, Snx7, Sox11, Sp110, Ssbp2, St6gal2, Stx3, Sulf1, Susd2, Sycp1, Syt11, T, Tacstd2, Tagln, Tbx20, Tc2n, Tek, Tgfb2, Thbs1, Tlcd1, Tmem69, Tmem92, Tnc, Tpk1,
Tpm1, Tpp2, Trim36, Trim44, Tspan6, Ubtfl1, Ufsp1, Unc5b, Uprt, Vgll3, Vrtn, Wls, Wnt5a, Wt1, Zbbx, Zdhhc23, Zeb2, Zyx
